Set: CPC001 PC3 24H-y 134-10.0
Species: Homo sapiens
Database: Enrichr library LINCS L1000 Chem Pert
Set type: genes differentially expressed after treatment with a drug or compound
Resource: https://clue.io/

Up-regulated or higher (18):
- ERAP1 (endoplasmic reticulum aminopeptidase 1)
- BMP3 (bone morphogenetic protein 3)
- EI24 (EI24 autophagy associated transmembrane protein)
- BATF (basic leucine zipper ATF-like transcription factor)
- KDM4B (lysine demethylase 4B)
- SOX11 (SRY-box transcription factor 11)
- DECR2 (2,4-dienoyl-CoA reductase 2)
- GMNN (geminin DNA replication inhibitor)
- DSG2 (desmoglein 2)
- ADH5 (alcohol dehydrogenase 5 (class III), chi polypeptide)
- COL1A1 (collagen type I alpha 1 chain)
- ZZEF1 (zinc finger ZZ-type and EF-hand domain containing 1)
- IGHM (immunoglobulin heavy constant mu)
- DDX31 (DEAD-box helicase 31)
- NOTCH1 (notch receptor 1)
- AHNAK (AHNAK nucleoprotein)
- NAXD (NAD(P)HX dehydratase)
- NRF1 (nuclear respiratory factor 1)

Down-regulated or lower (3):
- ATP2B2 (ATPase plasma membrane Ca2+ transporting 2)
- FKBP1A (FKBP prolyl isomerase 1A)
- DPF2 (double PHD fingers 2)
